BRD-K29983336_rondual-kinase-inhibitor_MCF7_24_h_10_um
Homo sapiens, Harmonizome dataset LINCS L1000 CMAP Signatures of Differentially Expressed Genes for Small Molecules

Set type: small molecule perturbation
Association: gene-small molecule associations by differential expression of gene following small molecule perturbation
Measurement: gene expression by L1000 assay

Increased expression (46):
- ASAP2 (ArfGAP with SH3 domain, ankyrin repeat and PH domain 2)
- MT1E (metallothionein 1E)
- CLIC3 (CLIC family member 3)
- LMO3 (LIM domain only 3)
- XYLT1 (xylosyltransferase 1)
- MFAP5 (microfibril associated protein 5)
- MAP7 (microtubule associated protein 7)
- RHOBTB3 (Rho related BTB domain containing 3)
- ISOC1 (isochorismatase domain containing 1)
- CENPE (centromere protein E)
- GBP1 (guanylate binding protein 1)
- HILPDA (hypoxia inducible lipid droplet associated)
- KANK1 (KN motif and ankyrin repeat domains 1)
- IFITM1 (interferon induced transmembrane protein 1)
- KCNJ16 (potassium inwardly rectifying channel subfamily J member 16)
- STAT1 (signal transducer and activator of transcription 1)
- CD93 (CD93 molecule)
- STC1 (stanniocalcin 1)
- SERPINA3 (serpin family A member 3)
- IDO1 (indoleamine 2,3-dioxygenase 1)
- ZFP36L2 (ZFP36 like 2 zinc finger CCCH-type)
- CXCL11 (C-X-C motif chemokine ligand 11)
- EIF4G1 (eukaryotic translation initiation factor 4 gamma 1)
- DDIT4 (DNA damage inducible transcript 4)
- ZNF318 (zinc finger protein 318)
- OXA1L (OXA1L mitochondrial inner membrane insertase)
- ACKR3 (atypical chemokine receptor 3)
- WARS1 (tryptophanyl-tRNA synthetase 1)
- RGS5 (regulator of G protein signaling 5)
- MT1HL1 (metallothionein 1H like 1)
- LAMP5 (lysosome associated membrane protein 5)
- LCN2 (lipocalin 2)
- SEC14L1 (SEC14 like lipid binding 1)
- PLIN2 (perilipin 2)
- VWF (von Willebrand factor)
- SPARCL1 (SPARC like 1)
- TAP1 (transporter 1, ATP binding cassette subfamily B member)
- SMAD3 (SMAD family member 3)
- CXCL10 (C-X-C motif chemokine ligand 10)
- SERPINB2 (serpin family B member 2)
- CXCL9 (C-X-C motif chemokine ligand 9)
- EXOSC4 (exosome component 4)
- SASH1 (SAM and SH3 domain containing 1)
- MT1X (metallothionein 1X)
- NEBL (nebulette)
- CLDN3 (claudin 3)

Decreased expression (19):
UCHL1, 1060P11.3, ARG1, PSD3, HAL, JAG1, COL8A2, SPARC, SDC4, SPINK1, MREG, PMP22, ADH1B, GGH, GRWD1, GATA3, PTGDS, MFAP4, CTSH
